SATB1 (DataSet_03_230)
Homo sapiens, KnockTF

Method: differential expression after knockdown or knockout of a transcription factor or cofactor; direction is not given

Most changed genes, in the source's order (500):
IL5, IL3, PTGS2, MMP9, SATB1, PALLD, STC2, HELZ2, AIM2, CTHRC1, IL31, HCAR1, FEZ2, AQP9, SPRED1, ID3, KLHL28, CCL1, ST8SIA1, LYN, IL6, NR4A2, ALCAM, LTA, SCML1,
CBS, IL18R1, SH2B3, PRG4, MMP10, MT1A, PSPH, GPT2, BTLA, CXCL10, MT2A, RIPK2, BST2, SPP1, SIPA1L2, EMP1, SERPINB1, BRI3BP, SOCS2, PTPN7, GADD45G, ABCA1, AK3, ABCB10, DTL,
TBKBP1, CLDN1, NKG7, UBD, S100P, VAMP3, CDC50A, CORO6, LDB2, FADS3, RRS1, ALDH1A2, GNG4, SSR1, NEXN, RDH10, ESPL1, PSTPIP1, HRH1, TTLL12, THBS1, NFKBIZ, TUBB, TGFBR3, IL23A,
SRPK1, IL1A, CYP27B1, SLAIN1, NUDT14, GPR180, CXCR3, FAH, ETS2, NFE2L3, MAD2L1, ST3GAL1, CD70, SLA2, ME3, PCK2, TMEM87A, TMCC2, SUSD4, SLC1A5, NCKAP1, TIMM9, AMOT, HPCAL4, YTHDF3,
BTG1, RAMP1, WIPI1, ABHD5, TMEM154, RELB, RXRA, RGS16, HLA-DMA, SPON1, FILIP1L, CXCL9, SPSB3, MLYCD, SAMSN1, RHBDL3, CCND2, RDX, PPP1R16B, PIR, MAPK13, PTGIR, SLC25A12, PTGER4, SCAMP1,
PACSIN3, STAT4, TAPT1, PPFIBP1, GPR174, PRDM1, PHEX, CLIP3, CHAC1, TAX1BP3, JARID2, GPR65, QTMAN, PLA2G7, BRAF, AFF3, PTPRK, NOD2, TSPAN17, FMNL2, WIPF1, BCAT1, CDKN2D, SDCBP, NFIX,
RRAS, FHL3, NAPSA, PRKDC, BCL2, TAOK1, VMA22, CLASP2, PPA1, DBN1, CES2, TIFA, CD93, TRIB1, ASF1B, UCHL1, GPR84, UGCG, SYP, LGALS9, DDHD2, SUMO2, CCAR1, NDST3, VCL,
CYP2C18, NASP, PPM1G, ADAMTS3, HELLS, LOC399744, RHOC, PFKFB4, XBP1, ANKRD13C, ARNT, NDRG1, ECE1, ANGPTL6, SNX8, NARS2, MALT1, POLD1, SP1, RENBP, AASDHPPT, ENPP2, IL4, PDSS1, AEBP2,
PRKRA, CABLES1, SAV1, FOXP1, NDC80, ZNF148, SREBF2, FAM20B, GFPT1, EXO1, ZNF488, RGS2, CDH9, ZMAT3, GOLM2, ATAD1, SLC16A7, ZCCHC9, CAND1, OCEL1, FKBP5, NEK6, TMIE, ACTA2, FKBP14,
SERTAD1, CDKN3, AXIN2, IL13, UPF3B, DYRK3, STK26, NIBAN1, BBS12, TMED1, GPC2, BASP1, PSAT1, LIPA, TSC22D1, BBS7, CAMK2B, IPO4, RANBP1, PRNP, EGR1, LITAF, DEPDC1B, MAPK9, VPS39,
TCEAL3, STAU1, KRT1, SIAE, SMAD7, TREML2, HCP5, ZC3H10, CCL22, ARL6IP5, CDK9, CENPB, PRRX2, FTH1, HLA-DMB, MXD4, CALCB, LST1, ZNF565, GNA14, GMNN, SPIN3, SUCLA2, CD58, HMMR,
TSPAN13, CA2, CBR4, BSG, ARMC5, PRCP, PGM2, RAP1GAP, TYW3, LIMA1, RNF138, SNX16, TNFSF13B, BCCIP, CLRN1, NEBL, COL6A2, CD14, PRR7, RUNX2, HINT3, FH, H6PD, DDR1, RDH5,
XRCC6, IL21, TEF, FOSL1, DACT1, PUS7L, SORL1, TM6SF1, DHX15, RBL1, TNFSF8, ACTG2, TPM2, UCP2, INSIG1, RAB35, IQGAP2, RASSF2, SS18, MTFR1, COTL1, ALAD, LPIN2, NUCLEOLIN, AHNAK,
TCEA2, MAL, KSR1, HNRNPLL, IL1B, TAF15, DGUOK, METTL2A, FCER1G, ZKSCAN4, ABTB1, DLG4, PLA2G4C, SACK1F, HDAC2, KBTBD7, NUDT18, RFXAP, DENR, TINF2, HYCC2, CASD1, IGSF3, FNTB, ING4,
IRF7, TRIP10, SAP30, CDK2AP1, MELK, OSBP, BCLAF1, HPCAL1, RCE1, FBXO30, ZSWIM1, SLC7A6, RASGRP1, FJX1, PICALM, YME1L1, SNORD100, RAB25, ICAM5, PSMD5, RDH14, NFU1, SLC15A3, E2F4, CENPL,
OTUD4, FOXN3-AS2, AQP6, PRRT2, KLF2, BFAR, MAPK6, ZZEF1, CCDC91, ZNF594, H2BC5, FES, SHC4, GBE1, SLC35E4, SEC63, ARG2, MARVELD1, TFPI, GK5, YWHAG, PON2, SELENOT, ZMAT4, CH25H,
RASA2, PPP1CC, WSB2, EVI2A, RWDD1, EPHB6, SAMD1, ZNF428, CRYL1, UBE2E3, SEMA4D, LTBR, NUF2, DSTN, CTPS1, ORMDL3, SF1, PAQR8, KHSRP, RBCK1, HCFC1R1, DAZAP2, TUBE1, METRNL, PNPO,
MUM1, BMP6, MTM1, HEPH, PZP, SOX4, SLC41A3, CHST11, TES, GPR132, UBE2B, GHDC, NCALD, HSD17B8, PKD2, SLC71A2, TRIM73, UCK2, RXRB, CDKN1B, ZNF486, VRK1, PARD6A, MTHFR, RUVBL2,
SMAD6, ST8SIA4, KLHL17, NGDN, TCP1, BRCC3, XKR9, BATF, DLAT, NBPF1, FHOD1, SLC9D1, ZNF626, KCNJ4, DNAJC16, SLC19A2, RCCD1, CD1D, ARHGAP21, MT1G, ISCA1, GUF1, CCNY, IL2RB, INSR,
NNT, GPR55, MTFR2, DNAJC12, MCM8, PLD3, SUDS3, CASP2, ZNF26, SLAMF8, GZMK, ADGRF1, PLCG2, NEDD1, TMSB4Y, HOXC13, RBM4, EZH2, CXCL1, ZDHHC21, DPAGT1, ZSCAN21, SIN3A, RAB34, NELL2
